PD-169316
Homo sapiens, Enrichr library LINCS L1000 Chem Pert Consensus Sigs

Set type: genes differentially expressed after treatment with a drug or compound
Resource: https://maayanlab.cloud/sigcom-lincs/#/Download

Up-regulated or higher (249):
GABRP, AZU1, ACTG2, THBS1, AIMP2, DCXR, CTSG, ANGPT1, RELN, KRT81, SP110, HERC6, SLC15A2, SRC, KAZN, TNNC1, TSPAN4, SLC47A1, RUVBL1, ECM1, CNN3, OAS1, PEG10, NRP1, FGFR1,
PLS3, NUCKS1, CHGB, ACAT1, GPC3, NT5E, PAMR1, NREP, ZFPM2, SFRP1, BHMT, ALDH1A3, TGFBR3, FST, AOX1, CPVL, RSAD2, HLF, DDX10, ACTA2, GULP1, DEFB1, EHBP1, RCAN2, NPEPL1,
NUTF2, IGFBP6, ATP1A2, ADGRG6, SRPX, CRCT1, PDZRN3, FGF1, PAH, COL6A3, CDC42EP3, MEIS2, SERPINA6, HTR2B, CNOT7, CRABP1, LY6E, F3, SCN3A, CLDN8, IDH2, TSPAN7, ERAP2, PDGFD, CFI,
DKK3, LPIN1, RFTN1, MPO, ATIC, DLC1, MATN2, DNAJA3, VPS35, DCN, IGF2BP3, HOMER2, FBLN5, PRRX1, CHEK1, ASCL1, FLRT3, HSPD1, ALDH1A2, RAB23, PCOLCE, ZSCAN18, SALL1, RTCB, PPL,
MAL, MTHFD1, IL17RB, SLC12A1, RHOBTB3, MFAP4, SMYD3, FJX1, PECR, ALDH3A2, CALML3, NVL, TYRP1, MFHAS1, ALDH6A1, CD36, COBLL1, MFAP3L, S100A14, TUBB2B, MANSC1, AQP3, EPCAM, MCM6, LTBP1,
FGFR3, IGFBP5, CHRNA3, TOP2A, XPO7, GAL, WDR12, GUCY1A1, TRHDE, FSTL1, MT1E, SPINK5, PHLDA1, EIF5A, COLEC12, BUB1, DDX60, CDC20, SPATS2L, DKK1, PLN, PUDP, CXCL14, GLDC, SLC2A4RG,
CREB1, PRSS3, KRT15, GINS2, EIF2S3, MX2, PDGFRL, PLK1, EML4, ARMCX1, FMO1, HSPA8, VTCN1, EREG, ADD3, SCG2, TPX2, CAMK2N1, ELOVL6, MYH10, AKR7A2, HDAC9, NR2F1, GAS2, EFEMP1,
CXCL12, HSP90AA1, PSMD11, EXOSC4, TFPI, ZIC1, DPYSL2, NAV2, TXNDC9, PCOLCE2, HADH, CTSC, ESRP2, EDNRA, OGN, ADGRL2, RET, APLP2, STK39, NCAPH, LAMB1, OLFML3, ANAPC13, ANK2, MYLK,
RBP1, SLURP1, UMOD, FAR2, COA3, UBE2C, RGS4, CALML5, ADH1B, IMPA2, LRRC17, IFIT1, CLU, CCNB2, ARHGAP29, ABCA8, ENOPH1, L1CAM, LAMC1, IFIT2, TGFBR2, XRCC5, PDZK1, IFI6, ERLIN1,
ZNF512B, PDGFRA, IFIT5, LPAR1, PDLIM2, KRT13, DICER1, PQBP1, GATM, CSE1L, NFASC, BEX1, SRM, MX1, ELF5, GNAS, DLK1, ADK, HOPX, MRPL15, PROM1, ASPN, STUB1, UNG

Down-regulated or lower (244):
DRC9, RELB, NINJ2, LGALS4, NMU, ZC3H12A, RPS6KA1, RNF6, OGA, SLC33A1, SMAD7, FTL, DHCR7, ENPP2, FKBP11, JMJD6, TMEM45A, TM9SF3, VEGFA, TMEM87A, FCGR2A, FAM53C, CNPY2, COX7A1, RNF19B,
LRP10, DNAJB1, SLC7A11, TFRC, DDIT4, YBX3, TCN1, HERPUD1, KCNQ1, CD163, SIK1, BTK, CLEC7A, EIF5, TSC22D3, TYMP, MTDH, CDK14, ITGAV, ALOX5AP, EFNB2, ABCC3, GJA1, ALOX5, PRSS21,
PTPRE, C5AR1, PLA2G7, SLC1A1, CP, FOS, HP, FADS3, MET, HK2, SEMA3C, TIGAR, GLA, CXCL9, P4HA2, FTH1, HLA-DOB, SLAMF7, GZMB, INHBA, FPR1, UAP1, SOD2, NTS, BASP1,
AMIGO2, SCD, NDRG1, TNFSF10, TIPARP, CHST2, SERINC1, VAMP1, SELENBP1, VSIG4, GAS6, PER1, ANOS1, HMGCS2, MMP12, GNLY, PAK1, CAV2, NUPR1, PGGHG, EML3, KIF5B, CDKN1A, LAMB3, LBH,
FGR, PAN2, E2F2, SLC44A4, IRS2, TWF1, ATF3, CTSE, IFNGR1, LRRC15, NPC2, ZNF394, TES, FOSB, SLC39A6, STK26, CD52, APOC1, SLAMF8, SDC3, SLC6A8, LTBP2, DUOX2, TESC, CXCL13,
CSF2RB, KDM3A, CLEC5A, BNIP3L, PI4KA, FOXO4, KCNN3, PHLDA2, SPATA2L, CALCOCO1, MMP9, TLE5, TRIB1, IER3, CSTB, CEACAM5, TSPAN13, RSRP1, TFF1, EIF2AK3, GOLGA8A, PIK3IP1, ISCA1, BTG2, BCL2A1,
CCL20, TMEM258, CDK2AP2, EZR, IGSF6, SLC25A14, KLF5, CD40, JUNB, GPATCH8, SEC61G, SLC1A3, MMP10, ARPP19, TCL1A, SPON1, SREBF1, LAMC2, KRT17, PLOD2, EFNA1, RUNX3, CCNG2, PLEK, HSPA6,
SULT1C2, MYO5A, BHLHE40, RAB32, MYRF, GPNMB, STK38L, TPSB2, SLC2A1, EHBP1L1, TFF2, YPEL5, NR4A2, TGFBI, TPSAB1, BCL3, C1S, ARL4A, C1QB, CSRNP2, PAEP, IL2RG, HMOX1, S100P, SPINK1,
CYP1B1, PLXNC1, CDH17, CA2, AIM2, XK, TRPM4, DNASE2, RPS27L, GAB2, GNA11, FASTKD5, MAP1LC3B, COXFA4L2, CLEC2B, BHLHE41, HECA, NPL, MS4A4A, COL11A1, RGCC, TCTA, THAP12, CXCL8, BIK,
CD55, FCGR3B, TNFRSF14, PFKFB3, TMSB15A, FCER1G, ENO2, CCL4, ZFP36, TGM2, FUCA1, HSD11B1, NUSAP1, NELL2, CA9, QPCT, SOCS1, PPP1R15A, CCL18
